Set: Perindopril
Species: Homo sapiens
Database: Harmonizome dataset DeepCoverMOA Drug Mechanisms of Action
Description: An alpha-amino acid ester that is the ethyl ester of N-{(2S)-1-[(2S,3aS,7aS)-2-carboxyoctahydro-1H-indol-1-yl]-1-oxopropan-2-yl}-L-norvaline (Chemical Entities of Biological Interest Ontology, CHEBI_8024)
Link: https://pubchem.ncbi.nlm.nih.gov/compound/107807
Set type: drug perturbation
Association: gene-small molecule associations by differential expression of gene following small molecule perturbation
Measurement: protein expression by mass spectrometry

High expression (100):
ZG16B, HBB, AZGP1, KDM6B, REV3L, ARHGAP44, CHDH, TGFBR1, CROCC2, UNC13D, HDAC11, BBS9, POLR1H, KDELR3, S100A14, NDRG2, TTC39A, PRRG1, C1QTNF3, CNIH4, CYBA, MED10, FUBP1, UBE2W, B2M,
MDM4, CNTNAP1, ZNF496, RNF126, CYP1A1, ACAP3, TNNC2, ZDHHC3, NTAQ1, CCDC9, SEZ6L2, ADM, WSB1, RALGAPA2, LAMA1, VSIG10, NDFIP2, NDUFA11, DOHH, TMEM41B, NOS1, SLC27A3, RPL26, NPHP4, TSNARE1,
TMEM248, POLL, NUP62, ZDHHC12, GLRX, PLEKHG6, ALG13, FLNB, ZNF669, SYDE1, TSPAN5, MT-ATP6, MTRF1L, NUCB2, SET, ATG4D, KDM4D, ERCC8, PLXNB1, PCGF2, SGTB, ISL2, UBE2G2, ZNF410, TTC9C,
S100A16, REX1BD, PCDHGA10, HYPK, ZNF584, ANKRD44, PMF1, JRKL, SPPL2A, KCTD2, CNBP, CHCHD4, CRCP, ZNF524, ATP5PF, RGL2, UQCC6, LGALSL, ARG2, DCLRE1A, SUMO2, MTCH2, COX7A2, TJAP1, BOD1

Low expression (100):
- ZFP37 (ZFP37 zinc finger protein)
- ACTBL2 (actin beta like 2)
- KLHL23 (kelch like family member 23)
- CELSR3 (cadherin EGF LAG seven-pass G-type receptor 3)
- CCNDBP1 (cyclin D1 binding protein 1)
- IGFBP5 (insulin like growth factor binding protein 5)
- MCF2L (MCF.2 cell line derived transforming sequence like)
- RNF6 (ring finger protein 6)
- ARHGAP22 (Rho GTPase activating protein 22)
- ZFHX2 (zinc finger homeobox 2)
- EIF5A2 (eukaryotic translation initiation factor 5A2)
- CYP4F22 (cytochrome P450 family 4 subfamily F member 22)
- ZMAT3 (zinc finger matrin-type 3)
- INSR (insulin receptor)
- PRKCB (protein kinase C beta)
- HDDC3 (HD domain containing 3)
- MED12L (mediator complex subunit 12L)
- RASA4 (RAS p21 protein activator 4)
- PTPRB (protein tyrosine phosphatase receptor type B)
- CNTRL (centriolin)
- RNF170 (ring finger protein 170)
- TMEM242 (transmembrane protein 242)
- WWC3 (WWC family member 3)
- IRAK2 (interleukin 1 receptor associated kinase 2)
- SBSN (suprabasin)
- HIKESHI (heat shock protein nuclear import factor hikeshi)
- SUGCT (succinyl-CoA:glutarate-CoA transferase)
- CALHM2 (calcium homeostasis modulator family member 2)
- BACH2 (BACH transcriptional regulator 2)
- NBEAL1 (neurobeachin like 1)
- HSPA1L (heat shock protein family A (Hsp70) member 1 like)
- KDELR1 (KDEL endoplasmic reticulum protein retention receptor 1)
- PTMA (prothymosin alpha)
- SLC41A3 (solute carrier family 41 member 3)
- C15orf61 (chromosome 15 open reading frame 61)
- SNAP91 (synaptosome associated protein 91)
- TFPI (tissue factor pathway inhibitor)
- CLTA (clathrin light chain A)
- PLEKHA7 (pleckstrin homology domain containing A7)
- SLC5A3 (solute carrier family 5 member 3)
- VCF1 (VCP nuclear cofactor family member 1)
- LRRCC1 (leucine rich repeat and coiled-coil centrosomal protein 1)
- HECA (HECA ribonucleoprotein granule regulator)
- DCHS1 (dachsous cadherin-related 1)
- CERK (ceramide kinase)
- SLC30A1 (solute carrier family 30 member 1)
- ZNF33A (zinc finger protein 33A)
- NEMP1 (nuclear envelope integral membrane protein 1)
- FAT2 (FAT atypical cadherin 2)
- ZSCAN25 (zinc finger and SCAN domain containing 25)
- ATP2C2 (ATPase secretory pathway Ca2+ transporting 2)
- TPCN1 (two pore segment channel 1)
- HYCC2 (hyccin PI4KA lipid kinase complex subunit 2)
- DTNB (dystrobrevin beta)
- CHAC1 (ChaC glutathione specific gamma-glutamylcyclotransferase 1)
- LRP5 (LDL receptor related protein 5)
- METAP2 (methionyl aminopeptidase 2)
- ZBED5 (zinc finger BED-type containing 5)
- EEF1A1 (eukaryotic translation elongation factor 1 alpha 1)
- ZFTA (zinc finger translocation associated)
- ZNF729 (zinc finger protein 729)
- ANKRD26 (ankyrin repeat domain 26)
- NCKAP1L (NCK associated protein 1 like)
- RNF146 (ring finger protein 146)
- CAB39L (calcium binding protein 39 like)
- LDAF1 (lipid droplet assembly factor 1)
- BCL6 (BCL6 transcription repressor)
- MMP14 (matrix metallopeptidase 14)
- PLD1 (phospholipase D1)
- SYPL1 (synaptophysin like 1)
- LATS2 (large tumor suppressor kinase 2)
- CBARP (CACN subunit beta associated regulatory protein)
- TSC22D1 (TSC22 domain family member 1)
- DEPDC1B (DEP domain containing 1B)
- FAM120C (family with sequence similarity 120 member C)
- MSL3B (MSL complex subunit 3B)
- SLC25A30 (solute carrier family 25 member 30)
- AAMDC (adipogenesis associated Mth938 domain containing)
- MRPL20 (mitochondrial ribosomal protein L20)
- GEMIN2 (gem nuclear organelle associated protein 2)
- SHLD2 (shieldin complex subunit 2)
- DOCK3 (dedicator of cytokinesis 3)
- FN1 (fibronectin 1)
- FAM117A (family with sequence similarity 117 member A)
- CHST12 (carbohydrate sulfotransferase 12)
- SCYL3 (SCY1 like pseudokinase 3)
- MICAL2 (microtubule associated monooxygenase, calponin and LIM domain containing 2)
- NOL3 (nucleolar protein 3)
- RMDN2 (regulator of microtubule dynamics 2)
- ABLIM2 (actin binding LIM protein family member 2)
- TNFRSF12A (TNF receptor superfamily member 12A)
- IMMT (inner membrane mitochondrial protein)
- NPHP1 (nephrocystin 1)
- PTGR3 (prostaglandin reductase 3)
- ADSS1 (adenylosuccinate synthase 1)
- HKDC1 (hexokinase domain containing 1)
- APBB1 (amyloid beta precursor protein binding family B member 1)
- ADGRV1 (adhesion G protein-coupled receptor V1)
- FAM234B (family with sequence similarity 234 member B)
- KICS2 (KICSTOR subunit 2)
